Set: gemfibrozil-1430
Species: Homo sapiens
Database: Harmonizome dataset CMAP Signatures of Differentially Expressed Genes for Small Molecules
Set type: small molecule perturbation
Association: gene-small molecule associations by differential expression of gene following small molecule perturbation
Measurement: gene expression by microarray

Increased expression (100):
- AAAS (aladin WD repeat nucleoporin)
- AAK1 (AP2 associated kinase 1)
- APOBR (apolipoprotein B receptor)
- ARMC7 (armadillo repeat containing 7)
- BABAM2 (BRISC and BRCA1 A complex member 2)
- BLTP1 (bridge-like lipid transfer protein family member 1)
- BMP15 (bone morphogenetic protein 15)
- CASP8 (caspase 8)
- CATSPERZ (catsper channel auxiliary subunit zeta)
- CCNF (cyclin F)
- CCNG2 (cyclin G2)
- CD84 (CD84 molecule)
- CDC42SE1 (CDC42 small effector 1)
- CKB (creatine kinase B)
- CLCN3 (Cl-/H+ antiporter 3)
- CSN2 (casein beta)
- CYB561 (cytochrome b561)
- DCAF15 (DDB1 and CUL4 associated factor 15)
- DNAJC4 (DnaJ heat shock protein family (Hsp40) member C4)
- DUS2 (dihydrouridine synthase 2)
- DUSP1 (dual specificity phosphatase 1)
- DXO (decapping exoribonuclease)
- DYRK3 (dual specificity tyrosine phosphorylation regulated kinase 3)
- E2F4 (E2F transcription factor 4)
- EHD1 (EH domain containing 1)
- ELMO2 (engulfment and cell motility 2)
- ERCC4 (ERCC excision repair 4, endonuclease catalytic subunit)
- FAM107A (family with sequence similarity 107 member A)
- FAM86B1 (family with sequence similarity 86 member B1 (gene/pseudogene))
- FRAT2 (FRAT regulator of Wnt signaling pathway 2)
- GABPA (GA binding protein transcription factor subunit alpha)
- GLRX3 (glutaredoxin 3)
- GNB1L (G protein subunit beta 1 like)
- GOT2 (glutamic-oxaloacetic transaminase 2)
- GPSM3 (G protein signaling modulator 3)
- GSK3A (glycogen synthase kinase 3 alpha)
- GSTM4 (glutathione S-transferase mu 4)
- H4C11 (H4 clustered histone 11)
- H4C3 (H4 clustered histone 3)
- HNRNPL (heterogeneous nuclear ribonucleoprotein L)
- IGF1R (insulin like growth factor 1 receptor)
- INTS15 (integrator complex subunit 15)
- KDM2A (lysine demethylase 2A)
- LIG3 (DNA ligase 3)
- LMTK1 (lemur tail kinase 1)
- LRRN2 (leucine rich repeat neuronal 2)
- MAFB (MAF bZIP transcription factor B)
- MAPRE2 (microtubule associated protein RP/EB family member 2)
- MBIP (MAP3K12 binding inhibitory protein 1)
- MED12 (mediator complex subunit 12)
- MED6 (mediator complex subunit 6)
- METTL13 (methyltransferase 13, eEF1A N-terminus and K55)
- MID2 (midline 2)
- MRNIP (MRN complex interacting protein)
- MSRB2 (methionine sulfoxide reductase B2)
- MST1 (macrophage stimulating 1)
- MVK (mevalonate kinase)
- N4BP1 (NEDD4 binding protein 1)
- NGLY1 (N-glycanase 1)
- NHEJ1 (non-homologous end joining factor 1)
- NR2F2 (nuclear receptor subfamily 2 group F member 2)
- OCRL (OCRL inositol polyphosphate-5-phosphatase)
- PADI1 (peptidyl arginine deiminase 1)
- PIK3C2B (phosphatidylinositol-4-phosphate 3-kinase catalytic subunit type 2 beta)
- PIK3IP1 (phosphoinositide-3-kinase interacting protein 1)
- PKNOX2 (PBX/knotted 1 homeobox 2)
- PLCD1 (phospholipase C delta 1)
- PSG3 (pregnancy specific beta-1-glycoprotein 3)
- QTRT1 (queuine tRNA-ribosyltransferase catalytic subunit 1)
- RAP2C (RAP2C, member of RAS oncogene family)
- RBM25 (RNA binding motif protein 25)
- RBM4B (RNA binding motif protein 4B)
- RPP25 (ribonuclease P/MRP subunit p25)
- RPS11 (ribosomal protein S11)
- SBNO1 (strawberry notch homolog 1)
- SDC2 (syndecan 2)
- SIGLEC1 (sialic acid binding Ig like lectin 1)
- SIGLEC15 (sialic acid binding Ig like lectin 15)
- SIRT3 (sirtuin 3)
- SLN (sarcolipin)
- SPIDR (scaffold protein involved in DNA repair)
- SPN (sialophorin)
- STAB2 (stabilin 2)
- TFE3 (transcription factor binding to IGHM enhancer 3)
- THBS3 (thrombospondin 3)
- THRA (thyroid hormone receptor alpha)
- TMEM260 (transmembrane protein 260)
- TMPRSS11D (transmembrane serine protease 11D)
- TNFAIP2 (TNF alpha induced protein 2)
- TNFSF13 (TNF superfamily member 13)
- TNIK (TRAF2 and NCK interacting kinase)
- TNS1 (tensin 1)
- TREX1 (three prime repair exonuclease 1)
- TRIM9 (tripartite motif containing 9)
- TTLL4 (tubulin tyrosine ligase like 4)
- URI1 (URI1 prefoldin like chaperone)
- WSB1 (WD repeat and SOCS box containing 1)
- XPNPEP3 (X-prolyl aminopeptidase 3)
- ZC3HAV1 (zinc finger CCCH-type containing, antiviral 1)
- ZKSCAN4 (zinc finger with KRAB and SCAN domains 4)

Decreased expression (100):
ABHD3, ACAP2, ACTR8, ARFGAP3, ATP5PF, ATP8B1, B3GNT2, B4GALT2, CBLL1, CD151, CDC37L1, CFAP74, CHST5, CISD1, CLDND1, CSGALNACT2, DAPP1, DENND4A, DIP2A, DMTF1, DYNC1LI1, EIF2AK2, ERF, FAAP24, FADS2,
GBP2, GDI1, GMEB1, GMPPA, GSR, GTF2F2, GTF3C5, HAAO, HAGH, IFIT2, IFNA17, INO80D, KCTD3, KIF23, KIFAP3, KIFC1, KLF2, LOC642236, LRP5L, LYZ, MAD2L1, MAGOHB, MAGT1, MCM9, MED4,
MED9, METRN, MEX3C, MGAM, MMACHC, MPC1, MXRA8, NAA50, NHLRC2, NPDC1, NRBP1, NXPH3, PAK1IP1, PAQR3, PCDHGB5, PCSK1N, PNRC1, POLI, POTEKP, PTER, QTRT2, RBL1, RNASE6, RNASEL, RNF144A,
RP2, RRP1, RWDD3, SDHAF3, SEC61B, SFMBT1, SNX15, STXBP3, SUCO, TARS2, TMA7, TOB1, TPRA1, TRAPPC11, TRPM2, TTF2, TUBA3C, UBE2NL, UCKL1, VILL, WWP2, XKR8, ZCCHC10, ZEB2, ZNF107
